Organism: Homo sapiens
Source: Enrichr library L1000 Kinase and GPCR Perturbations
Set type: genes differentially expressed after knockdown, knockout, mutation or overexpression of the named gene
Resource: https://clue.io/

Up-regulated or higher (300):
AAR2 ABCA5 ABCB8 ACSM1 ACTB ACTR3 ADAM18 ADGRL4 AGMAT AKR1D1 AMELY ANK1 AP5S1 AP5Z1 APOBEC2 APTX ARFGAP1 ARHGEF12 ARMCX4 ASIC1 ASPSCR1 ATP6V0E2 BAIAP3 BCL2L10 BCL2L11
BCL3 BLCAP BRME1 C10orf88 C1orf21 C22orf46P CA5A CALM1 CALM2 CCDC22 CCR10 CCR6 CDKL1 CENPB CENPM CEP104 CFAP45 CHRNA10 CLDN5 CLEC7A CMA1 CNGA3 CNTLN COPS7A COQ3
CPAP CPLX2 CRY2 CRYBG2 CT55 CT62 CTNS CUEDC1 CUTA CYP2B6 CYP2C9 CYP3A43 CYP51A1 DAZAP1 DBF4 DCAF4 DCC DDX4 DHODH DLGAP5 DOCK9 DPY19L2P2 DUSP13B DUX4L8 DYRK1A
DZANK1 EDEM2 EFCAB6 EIF4ENIF1 ELAPOR1 ENOX2 ENTPD6 EPHA3 ERMP1 ESRP2 EWSR1 F7 FAR2 FASLG FXYD1 GADD45A GAGE1 GDF15 GFOD3P GLP2R GLRX2 GMEB2 GNAZ GNL3LP1 GOLGA2P5
GPR32 GRIA4 HAAO HAMP HGS HLA-DMA HMCES HOOK2 HOXA10 HRH4 HYDIN IBA57 IGL IGLV6-57 IL2RB IQCE IRF4 ITGAL KATNA1 KCNJ13 KCNJ14 KCNV2 KIF5C KLHL22 KLHL9
KLK14 KRT19P2 KRT24 KRT31 KRT32 KRT33A KRTAP4-7 L3MBTL1 LAMP1 LANCL2 LCMT2 LCP1 LECT2 LHFPL2 LIMS2 LINC00597 LINC02249 LIPA LIPE LIPG LOC100129648 LOC100130331 LOC100131510 LOC100507397 LOC81691
LPA LPAL2 LRRC1 LYN MAP2K5 MAP7D3 MARCHF7 MAST1 MATN4 MDC1 MED31 MKRN3 MLLT10 MRGBP MRPL44 MRPS18C MRTFA MSH4 MSRA MST1L MTMR14 MYH15 MYLK3 NAA11 NAALAD2
NAB1 NAV2 NDUFS6 NECAB2 NEURL1 NFKBIB NMB NME5 NOP14-AS1 NOP53 NPR3 NPRL3 NRDE2 NRF1 NRG1 NT5M NUP153 NUP188 ODF2 OGFOD3 OGG1 OR5I1 PARVB PDE4D PDIA5
PDLIM7 PER3 PGAM1 PGCKA1 PGK2 PHF20 PIP4K2B PKD1P1 PKNOX1 PNPLA2 PPP1R13L PPP1R14B PRM2 PRSS23 PSG9 PTP4A1 PUS1 PYGO1 RAB11FIP1 RASAL2 RBL1 RBMS2 RCL1 RELB RGS12
RHOA RIOX1 RNASE3 RNF139 RNF19A RNF32 RNF6 RPL26 RSPH6A RXRG SAFB SCFD1 SCN11A SEC23B SESN1 SHISAL1 SIRT1 SKAP1 SLC19A1 SLC19A3 SLC25A14 SLC39A9 SLC4A1AP SLC6A7 SLC7A6
SMC5 SOCS3 SOHLH2 SPAG6 SPATA2 SPRY2 SSTR1 STAM2 STK32B TACR2 TAT TCP1 TEKT2 THBS4 THOC1 TLE6 TLX1 TM9SF2 TMEM140 TNFRSF14 TNNI2 TNP1 TNXB TOMM40 TPTE
TRIM37 TTC38 TTLL5 TXLNG UBAP2L UBE2C UMOD UQCRFS1 USP4 VPS4B WDR5B XPO4 XYLB YAF2 ZFP64 ZFR2 ZKSCAN8 ZNF174 ZNF268 ZNF35 ZNF391 ZNF493 ZNF518A ZNF571 ZNF574

Down-regulated or lower (300):
ABI2, ACRV1, ACSL6, ADGRB3, ADGRE3, ADRB2, ADTRP, AFF2, AIRIM, AKAP6, AP4E1, APOBEC3G, ARHGAP1, ARHGAP24, ARHGDIB, ARHGEF15, ARMC7, ASH1L, ATOSB, BTBD18, C13ORF41, CACNA1G, CACNA1I, CACNB3, CACNG5,
CADPS, CASR, CD1A, CD63, CD93, CDC42EP4, CDKN2D, CEACAM21, CHRM4, CHRM5, CIAO1, CIITA, CLCA2, COX11, CRYBA4, CRYM, CUX1, CWH43, CYTH3, DAP, DBT, DDR2, DHRS7, DKK4, DNAH2,
DNAL4, DNMT3L, DOCK3, DYNC1I1, DYRK1B, E2F1, ECE1, EFCAB11, EID1, EIF2B3, EPB41, EPHA5, ERGIC2, EVX1, FAM168B, FAM204A, FAM20B, FCAR, FHIT, FKBP15, FNDC3A, FOXN3-AS2, FRMD8, GABRA4, GABRQ,
GMEB1, GNAQ, GNB1L, GNRHR, GPR3, GPR50, GPX5, GRB10, GRIN2B, GRM7, GSN-AS1, GYPE, GYS2, H2BC3, H3C6, HECW1, HLA-DOA, HPSE, HTR1E, IFT81, IL17RC, INO80B, INPP5K, INTS5, JAK3,
KIAA0319, KIF1C, KIF5A, KIR2DL1, KIR3DX1, KLF15, KLF17P1, KLF8, KLK15, KYAT1, LILRA5, LINC00652, LLGL1, LLPH, LMF1, LOC100272228, LOC100506162, LOC57399, LOC729164, LPCAT3, LRRC3, LRRC41, MAL, MAP3K10, MAPKAPK5-AS1,
MAS1, MCCC1, MCFD2, METTL22, MMUT, MORC3, MPHOSPH10, MR1, MRC2, MRPL58, MTUS2, MYL3, NABP2, NDUFA6, NFATC1, NIN, NMT1, NOL8, NPBWR2, NPFF, NPHP1, NPY6RP, NR2E1, NR2F6, NR4A1,
NRP2, NSUN7, NTN3, NTSR1, OAZ2, OCA2, OPA1, OR12D3, OR1A1, OR3A1, OR3A2, OVOL1, PACRG, PAK5, PCDHA2, PCDHB1, PCNP, PCYT1A, PDCD2, PF4V1, PHF24, PIK3R2, PIN1P1, PITPNA, PITX3,
PLEKHA5, PLEKHB2, PLK3, PNLIP, PNMT, POLG, POLR1B, PPIB, PRKCD, PRPH2, PRRC2C, PRRG3, PSMC1, PSME2, PTCRA, PTGER3, PTGIR, PTH1R, PTPN1, PVT1, PXMP4, R3HDM4, RAB28, RAB3GAP1, RAB40C,
RABL6, RAC3, RAD54L2, RAPGEF1, RAPGEF5, REG1CP, RFPL3, RFPL3S, RFX3, RGCC, RHO, RLBP1, ROM1, RPL28, RPL30, RREB1, RUFY2, SAMD14, SAMD4B, SAP130, SARS1, SCAMP1, SCAND2P, SCN3B, SDF2,
SDHAF3, SEC62, SEMA5A, SEMA7A, SFT2D2, SHC1, SIGLEC7, SLC15A3, SLC19A4P, SLC25A4, SLC30A1, SLC35F6, SLC49A3, SLC5A2, SLC66A3, SLC7A4, SMAD9, SMIM2, SND1, SNX1, SP4, SPAG7, SPATA31F2P, SPTLC2, SRPX2,
STXBP6, SYCE1L, TAAR5, TAB2, TACR1, TAOK2, TAS2R3, TAS2R7, TASOR2, TAX1BP1, TBC1D30, TBK1, TCP11L1, TEX13A, TG, TIPARP, TLE1, TLL2, TMEM123, TMEM165, TMEM8B, TMOD1, TNFRSF12A, TNPO2, TPSG1,
TREX1, TRH, TRIM10, TRIP11, TSPY1, TTLL3, UBXN7, UCP1, UQCRC2, USP53, VPS13D, VWA1, WDR55, WHR1, WNK1, YIPF5, ZNF136, ZNF250, ZNF286A, ZNF460, ZNF532, ZNF550, ZNF654, ZNF771, ZNF79

Gene set: RIPK3 knockdown 96h HCC515
